# Loreclezole

Organism: Homo sapiens
Source: Enrichr library LINCS L1000 Chem Pert Consensus Sigs
Set type: genes differentially expressed after treatment with a drug or compound
Resource: https://maayanlab.cloud/sigcom-lincs/#/Download

Up-regulated or higher (246):
A2M, ABCB1, ABR, ACTC1, ADO, AFP, AKAP8L, AKR1C1, AKR1C2, AKR1C3, ALB, ALDH1A1, ALDOA, ALG8, ANXA5, APMAP, APOL3, AREG, ARPC5, ASPN, ATP11B, ATP1B3, ATP6V1D, AZGP1, BCHE,
BIRC5, BTG2, CA9, CAVIN1, CBFB, CCND2, CCR2, CCR5, CD151, CD27, CD38, CD46, CD59, CD69, CD8A, CDK8, CHI3L1, CILP, CKS2, CLEC10A, CLEC2B, CMTM6, CNR1, CRYBG1, CSF2RB,
CTSE, CXCL9, CXCR4, CYTIP, DACH1, DDR1, DES, DNAJC9, DPYSL2, EIF5, ETFA, EXOSC7, FABP7, FADD, FAM120A, FAM162A, FAP, FASTKD5, FCN2, FERMT1, FEZ1, FGG, FHL1, FKBP10, FOLR1,
GALE, GAS1, GBP1, GFAP, GHITM, GIMAP4, GLS, GNAS, GNG10, GPC3, GPX1, GPX3, GSN, GTF2H4, GYS1, GZMB, GZMH, GZMK, HACD1, HAMP, HIPK3, HLA-A, HLA-DPA1, HLA-DPB1, HLA-DQA1,
HLA-DQB1, HMGB1, HOPX, HPGD, HSPA14, HSPB7, IARS2, ID1, IDH2, IDI1, IFNG, IFRD2, IGFBP3, IGSF6, IL27RA, IL32, INPP5A, IPO13, IRS2, ITGB5, KANK1, KAT8, KCTD12, KIF5B, KPNA2,
KRT14, KRT16, KRT5, LDHB, LGALS1, LGALS3, LGALS4, LIPG, LSM1, LUM, MARCO, MCOLN1, MECOM, MEOX1, MET, MFAP5, MGLL, MGP, MLH1, MRPS16, MSLN, MT1E, MYCBP, MYH10, MYH3,
MZB1, NGRN, NME4, NOX4, NPTN, NPTX1, NRN1, NT5DC2, NUSAP1, P4HA1, PAK1, PAN2, PCCA, PCLAF, PCMTD2, PCNA, PCP4, PFKFB3, PHYH, PLA2G2A, PLCL2, PLN, PLS3, PNPLA6, POSTN,
POU2AF1, PPFIA1, PPP2R5E, PPP3CB, PRPF4, PSMD2, PTGER4, PTGIS, PTTG1IP, QPRT, RAB20, RAB5IF, RABAC1, RAD23B, RANBP1, RARRES2, RASGRP1, RBP1, RER1, RFTN1, RIC8A, RNF43, RPP38, RSF1, SERPINA7,
SERPINE2, SIRPA, SIRT3, SLAMF7, SLC2A3, SLC2A6, SLC38A1, SLN, SMAD1, SMAD7, SNRPB, SNX10, SPINK1, SPON1, ST3GAL5, ST6GAL1, STARD7, SUMO3, TCF4, TDO2, TESC, TGFBR2, TGIF2, THBS2, TIMP3,
TMEM176A, TMEM176B, TMEM204, TNFRSF1B, TNFRSF21, TNNI1, TNNT3, TOP2B, TPD52L2, TSPAN13, TSPAN8, TUBA4A, TYMS, UBE2S, UGP2, VOPP1, WBP1L, XPNPEP1, XYLT1, ZFP36L1, ZNF22

Down-regulated or lower (246):
ABCG2 ABHD4 ADAMTS1 ADH5 ADIRF ADM AKAP12 ALDH1A3 ALOX5AP AMPH ANKRD11 APOBEC3B APOD AQP3 ARG1 ARHGAP32 ARHGEF10 ARMCX3 ASCL1 ASRGL1 ASS1 ATP2A3 ATP8B1 AZU1 BDNF
BIK BTK CA2 CADM1 CASP2 CAST CCNB1IP1 CD37 CDH6 CDK2AP2 CDKN2A CFD CGRRF1 CHIC2 CHRNA3 CLCA4 CLDN8 CLINT1 CLU CNN3 CNOT4 CNPY3 COBL COL21A1 COL4A5
CPEB1 CRABP1 CRISP3 CRY1 CST1 CST6 CTSG CUTA CXCL8 DAXX DDAH1 DDT DDX10 DDX3X DEFB1 DEPTOR DHRS7 DLK1 DUSP5 EEF1A2 EGR1 EGR3 EIF2S3 ELANE ELF1
ELMO1 EPHX2 EVI2A EZR F2RL1 FABP5 FBXL12 FGF13 FNBP1L FOSB FOXD1 FOXF1 G3BP1 GDF15 GEM GMPR GNAI1 GNG11 GPR137B GREB1 GRN GSTM3 GULP1 HAT1 HBB
HERC5 HMGCS1 HMOX1 HNRNPA1 HOXD1 HSPB8 ID4 IFI6 IFT57 IL11 IMPA1 INA INHBB INSM1 ISG15 ITPRID2 KAZN KIF1A KIF5C KLF2 KRT7 L1CAM LARP6 LIF LIMCH1
LPAR1 LPIN1 LRPPRC LRRC37A3 MAGEB2 MAN1C1 MAP1A MATN2 MDK MFAP3L MID1 MLF1 MLPH MME MMP19 MNDA MSANTD2 MUC16 MX1 MX2 N4BP2L2 NEFH NKX3-1 NOTCH3 NPAS2
NR4A1 NRIP3 NUPR1 OFD1 OGT OLFM1 P2RX1 PDGFRL PDLIM1 PDP1 PER2 PHLDA2 PLAT PLPP1 POLR1D POLR2I POPDC3 PPP3R1 PQBP1 PRPH PRRG1 PRTN3 PTX3 PXMP2 RAB4A
RBBP4 RCAN1 RELB REXO2 RGCC RGS10 RGS2 RHOBTB3 RNASET2 RND3 RPF1 RPS4Y1 RPS6KA2 RRP12 RSAD2 RTN1 SAMM50 SAR1B SCD5 SCG2 SCGB1D2 SCGB2A1 SCGB2A2 SCUBE2 SERPINB9
SH3BP4 SH3YL1 SHTN1 SIGLEC15 SKAP2 SLC14A1 SLC4A4 SLC7A11 SNAI2 SOX9 SP110 SPRED2 SRD5A1 SRGN SST SSX1 STAR STC1 STC2 SYT1 TAC1 TACSTD2 TARP TBC1D8 TCF7
TCN1 TCTA TEAD1 TFAP2C TGFB2 TGFBR3 THBD TIMM9 TMX4 TNFSF10 TRA2A TRIM36 TRPM4 TSC2 TSPAN7 TUFT1 TYROBP UCHL1 UFC1 VPS28 ZW10
